Und Pd-1 Pool Predictive GSE99531 1
Homo sapiens, Enrichr library RNAseq Automatic GEO Signatures Human

Study: GSE99531
Set type: genes differentially expressed between conditions of a GEO RNA-seq study

Up-regulated or higher (250):
NDUFAF5, IL10, SNAP47, GALNT2, HAVCR2, SLC16A11, OTULIN, MIS18BP1, TEP1, CCR5, GALM, ZNF234, GPR34, SLC5A3, YPEL2, RAB27A, TIGIT, AKAP5, SNHG28, ERICH1, SEMA4A, ITGA1, ANKRD24, SLC25A12, TRBJ1-2,
TIAM2, EEIG2, FEZ2, RGS1, LAG3, ANGPT4, PROB1, ETV1, ZNF134, AC125232.1, ZNF71, DENND1B, SARDH, WDR26, CD2BP2, ITGAE, ZNF226, SEMA7A, SHC4, IKZF4, TNFSF4, GPR137B, TRBV18, CENPU, RFX7,
BUB1B, GPR82, HACD4, TLK1, EVC, ZNF79, GRAMD2B, PDCD1, FABP5, ABHD18, PELO, ALDOC, ELF5, CD2, NCS1, ESCO1, C12orf57, MAP3K10, FBXW4, CCR2, TOX, SLAMF1, CLECL1, ARAP3, RDH5,
DNPH1, PDE7B, PAM, THEMIS, AC009487.6, AGPAT3, RCL1, TCF19, RP11-12J10.3, WNK1, ATXN1, JAML, RACGAP1, ZC3H12D, SNX9, TRBV7-9, KIF3C, RTBDN, CCNE2, TMPRSS3, TMEM200A, TTN, NEMP2, CARHSP1, SENP3,
TTYH3, ARHGEF12, JAG2, SPRY1, NAB1, EXO1, SMIM43, GALNT1, TSPAN5, ZNF235, GET1, KLRB1, SLC35D2, ZFP3, FANCG, FAM131B, CD8A, ASXL2, ZBTB32, AGFG1, CD109, AGMAT, SRGAP3, CDYL2, TAB2,
PTPRJ, TIMD4, LAYN, MAN1C1, WSB2, PHEX, KLRC1, AMBRA1, CSTF2, BBS7, L1CAM, ENTPD1, FYB1, REEP2, ATN1, ZBED2, STIL, CD80, ADGRB1, ODCP, CTD-2575K13.6, DUSP4, IKZF3, CLSPN, CDK1,
DMGDH, MGAT4B, NME7, ZNF367, CENPE, AKTIP, FAM110C, SNRNP35, ZNF844, CNIH2, PGLYRP2, NACC1, AFAP1L2, RAC1P2, JOSD2, RBPJ, MACIR, CHN1, MPC1, CCNI2, BMF, PHTF2, SUPT3H, CELA2A, ICOS,
PTMS, CD82, WHRN, TNIP3, INTS13, SERP2, ZNF304, RP11-295K3.1, CWF19L1, FAM180B, TRBV19, SLC2A8, ZNF230, GPR25, MYO7A, PTTG1, GRAMD4, FAAP24, MLLT10, ZNF441, CKAP2, RP3-468K18.6, POLR1E, TNS3, LXN,
RP11-603B24.1, HNRNPLL, NIPAL4, PPARA, HCFC2, MED13, TRPA1, CCNG2, LIMS1, RP11-341N2.5, CTLA4, ZNF547, ARHGAP21, CXCR6, ZC3H12C, RDH10, KMT2B, TNFRSF9, CFAP157, ARL3, FABP5P7, TRAV26-1, BCL2L11, ALOX5AP, ZNF282,
KNL1, PDE4DIP, UBE2D2, LYST, PLPP1, SAMSN1, CERKL, ZNF80, ANKRD35, CD27, LRRC2, ZNF709, GDPD3, CLEC2D, IFITM10, ASB2, POP1, ZNF865, KNTC1, TRBV11-3, SLF1, TTC24, CXCL13, BICDL1, NUDT10

Down-regulated or lower (250):
CDKN2D PRXL2A MICU3 PILRA LINC02693 SBK1 HHAT ZDHHC1 AGTPBP1 AL078584.1 LARGE2 SESN3 NEO1 RIPOR2 SPRY4 IL5RA WDR37 CAD TRABD2A JAM3 STXBP1 FXYD7 SORL1 SVIL PEG10
B3GNT7 DYSF NACC2 SULT1A1 ASAH1 CD40 ZBTB10 PDCD11 MMP23B SGCE GK5 NUAK2 IGF1R SCUBE3 TMEM220 LYPD3 SPRYD7 GTF3C1 STRADB RMDN3 FGR IFT70A CRIPAK FAHD1 PXN
CRTAP ACVR1B CXCR2 PELI2 RAP1GAP2 LPCAT1 LRP1 FAM120B SLC38A7 WNT7A TRAM2 FASTKD4 TECPR2 C1orf21 KDF1 FLOT1 DDIT4 ADAM22 PDGFD IFT140 SLC20A2 ICAM2 NCAM1 SNPH DTX1
PRSS30P TMT1A SMAGP PLEKHG3 MAL SYK LEKR1 B4GALT4 SPRY2 PPFIBP1 SYS1-DBNDD2 C12orf43 ADAMTS10 PLEKHA1 C1orf162 S1PR1 PLOD1 CFAP70 KIR3DL2 ARHGEF4 GNAQ IKZF2 GATA6 TSPAN18 GPT2
ZBED3 HRH2 TYROBP DAB2 DLEC1 NUGGC GREM2 LAIR1 ZNF516 TBC1D13 BAZ2B PTPRN CLU PDE2A EEF1DP3 TM4SF19 CHD7 GATM CACNA2D2 PDLIM1 CYB561 IL3RA S100A13 C9orf72 FGFBP2
ADD3 RPRD1A ITGAM HSF4 FCHO2 FCGR3A DOCK9 DCHS1 FEZ1 FCGR2C SCML1 FCGR3B UST DDX51 RRAS2 AK5 GCSAM PTGDS SERPINB6 CA13 GALE REPIN1 MST1P2 IGHG3 PTK2
WHAMMP2 KANK1 S1PR5 AMIGO1 APBA2 TFDP2 RAB29 PRSS23 MSX2P1 MCF2 ZNF781 TXNRD3 PODNL1 SPECC1 FCRL6 DGKD VGLL4 ALPK2 COL6A1 WSCD1 POM121L9P MBP AKR1C3 CLMB OSBPL5
FAM169A TFCP2L1 LEF1 AOC2 MSX2 PALMD DSTN RWDD2A SWAP70 NCKAP1 SGCD ADGRL1 GOLGA8N SELL CTSF NEK6 SLC7A8 SH2D1B PELI3 PCDHGB6 MB21D2 TRDC GNS GPR153 SEC61A1
SMIM14 DRC9 MYO6 CDH23 EPHX2 PIERCE1 YES1 KRTAP5-2 ZDHHC4 PTGS1 GSAP PRR29 GLB1L2 CAMSAP1 LYN ANKEF1 CUX1 PLAC8 COL6A2 VCL TXK ACTN1 KALRN COPG1 SLC25A43
TRIM44 OSBPL1A CIMAP2 IQSEC1 LILRB1 B3GNT9 IMPDH1 ASS1 GABRE KLRF1 LBX2 NT5E PLCG2 TAMALIN ERGIC1 TRAPPC10 GPR27 CEP78 CMKLR1 TKTL1 TLCD4-RWDD3 DENND5A PRKN EPHX4 CYRIA
